# CPC014 HA1E 6H-hy-10344-10.0

Organism: Homo sapiens
Source: Enrichr library LINCS L1000 Chem Pert
Set type: genes differentially expressed after treatment with a drug or compound
Resource: https://clue.io/

Up-regulated or higher (21):
CALML3, BBS4, ABI2, DSP, CYTH2, CCT8L2, FPGS, ELK4, CD7, CAPN10, DENR, CAPN1, GPER1, PSMA7, PKP3, CLEC4A, CCNA2, ACTG1, CCZ1, ANK1, CREB1

Down-regulated or lower (17):
ADH5, ALDH3B1, AOX1, ARID5B, BSPRY, BZW1, COBLL1, CPNE3, GNA11, ICAM1, LPGAT1, MOK, OR10J1, PCLAF, PTPN1, TIMM9, TNIP1
